Gene list: 5-Azacytidine_A-172
Species: Homo sapiens
Database: Harmonizome dataset Tahoe Therapeutics Tahoe 100M Perturbation Atlas
Description: 5-Azacytidine perturbation in A-172 cell line (Tahoe Therapeutics)
Set type: drug perturbation
Association: gene-drug perturbation associations by differential expression of gene following drug perturbation
Measurement: gene expression by RNA-seq

Increased expression (100):
- SERPINE1 (serpin family E member 1)
- ABCA1 (ATP binding cassette subfamily A member 1)
- SPARC (secreted protein acidic and cysteine rich)
- FBN1 (fibrillin 1)
- KCNMA1 (potassium calcium-activated channel subfamily M alpha 1)
- SOD2 (superoxide dismutase 2)
- AKT3 (AKT serine/threonine kinase 3)
- SCD (stearoyl-CoA desaturase)
- SPTBN1 (spectrin beta, non-erythrocytic 1)
- ATP13A3 (ATPase 13A3)
- ITGB1 (integrin subunit beta 1)
- FNDC3B (fibronectin type III domain containing 3B)
- BHLHE40 (basic helix-loop-helix family member e40)
- FTH1 (ferritin heavy chain 1)
- SEPTIN9 (septin 9)
- GOLGA4 (golgin A4)
- SRRM2 (serine/arginine repetitive matrix 2)
- GLS2 (glutaminase 2)
- TNIP1 (TNFAIP3 interacting protein 1)
- COL3A1 (collagen type III alpha 1 chain)
- CALR (calreticulin)
- APP (amyloid beta precursor protein)
- MYH9 (myosin heavy chain 9)
- DST (dystonin)
- WDFY1 (WD repeat and FYVE domain containing 1)
- OPTN (optineurin)
- CD109 (CD109 molecule)
- LOX (lysyl oxidase)
- MBNL2 (muscleblind like splicing regulator 2)
- BNIP3L (BCL2 interacting protein 3 like)
- NFE2L1 (NFE2 like bZIP transcription factor 1)
- P4HA1 (prolyl 4-hydroxylase subunit alpha 1)
- CYLD (CYLD lysine 63 deubiquitinase)
- IQGAP1 (IQ motif containing GTPase activating protein 1)
- SMG1 (SMG1 nonsense mediated mRNA decay associated PI3K related kinase)
- INSIG2 (insulin induced gene 2)
- SBF2 (SET binding factor 2)
- HIVEP2 (HIVEP zinc finger 2)
- YWHAG (tyrosine 3-monooxygenase/tryptophan 5-monooxygenase activation protein gamma)
- COL1A2 (collagen type I alpha 2 chain)
- TNFRSF10B (TNF receptor superfamily member 10b)
- COL5A2 (collagen type V alpha 2 chain)
- PKM (pyruvate kinase M1/2)
- DPYSL3 (dihydropyrimidinase like 3)
- RNF145 (ring finger protein 145)
- GPC6 (glypican 6)
- OGA (O-GlcNAcase)
- SPTAN1 (spectrin alpha, non-erythrocytic 1)
- MXI1 (MAX interactor 1, dimerization protein)
- COPA (coat protein complex I subunit alpha)
- VPS13C (vacuolar protein sorting 13 homolog C)
- PPP1R15A (protein phosphatase 1 regulatory subunit 15A)
- TPM3 (tropomyosin 3)
- AFF4 (ALF transcription elongation factor 4)
- FMNL2 (formin like 2)
- NFIX (nuclear factor I X)
- KLF7 (KLF transcription factor 7)
- HELZ (helicase with zinc finger)
- KMT2E (lysine methyltransferase 2E (inactive))
- SERPINE2 (serpin family E member 2)
- SPAG9 (sperm associated antigen 9)
- MMP12 (matrix metallopeptidase 12)
- MMAB (metabolism of cobalamin associated B)
- ESYT2 (extended synaptotagmin 2)
- HUWE1 (HECT, UBA and WWE domain containing E3 ubiquitin protein ligase 1)
- SOX9 (SRY-box transcription factor 9)
- TTC3 (tetratricopeptide repeat domain 3)
- TRPM7 (transient receptor potential cation channel subfamily M member 7)
- COL8A1 (collagen type VIII alpha 1 chain)
- ATP11B (ATPase phospholipid transporting 11B (putative))
- FRMD5 (FERM domain containing 5)
- ITSN2 (intersectin 2)
- HSP90AB1 (heat shock protein 90 alpha family class B member 1)
- PICALM (phosphatidylinositol binding clathrin assembly protein)
- ADAM17 (ADAM metallopeptidase domain 17)
- ADM (adrenomedullin)
- ARL15 (ARF like GTPase 15)
- FNIP1 (folliculin interacting protein 1)
- CNBP (CCHC-type zinc finger nucleic acid binding protein)
- MLLT10 (MLLT10 histone lysine methyltransferase DOT1L cofactor)
- NGLY1 (N-glycanase 1)
- PHC3 (polyhomeotic homolog 3)
- PSD3 (pleckstrin and Sec7 domain containing 3)
- ZEB2 (zinc finger E-box binding homeobox 2)
- RNMT (RNA guanine-7 methyltransferase)
- YEATS2 (YEATS domain containing 2)
- MSN (moesin)
- SSBP2 (single stranded DNA binding protein 2)
- COL6A2 (collagen type VI alpha 2 chain)
- ZEB1 (zinc finger E-box binding homeobox 1)
- DENND5A (DENN domain containing 5A)
- DCAF6 (DDB1 and CUL4 associated factor 6)
- CNNM2 (cyclin and CBS domain divalent metal cation transport mediator 2)
- ARRDC3 (arrestin domain containing 3)
- MTR (5-methyltetrahydrofolate-homocysteine methyltransferase)
- LOXL2 (lysyl oxidase like 2)
- FNBP4 (formin binding protein 4)
- HIP1 (huntingtin interacting protein 1)
- UBC (ubiquitin C)
- RAB8B (RAB8B, member RAS oncogene family)

Decreased expression (100):
TMSB10, GAPDH, VIM, CDH13, AHNAK, HSPA5, MT2A, S100A10, ADAMTS6, IGFBP3, NAV1, COL5A1, HLA-B, KCNQ5, CACNA2D3, PLAT, MAP1B, FN1, SAMD9, LMNA, ABI3BP, EFNA5, RSAD2, CSTB, NDRG1,
S100A6, TPT1, HLA-C, SLC39A11, DCBLD2, RIGI, CAVIN1, MX2, HSP90AA1, ANKRD11, HS3ST3A1, ASPH, IFIT3, TUBB4B, PRSS23, HSP90B1, SUCNR1, CCND1, IFITM3, ISG15, IFIT2, RPS6KA2, SP100, PLXNA2, MACF1,
PTPN14, PBX3, S100A4, SLC38A1, PODXL, CUX1, LOC112694756, DGKG, IFI6, ZC3HAV1, RRBP1, LRRC17, PTMA, AKAP12, SEPTIN7, RPLP1, RPS24, IFI16, IFIH1, FLT1, CD99, BMPR2, SIPA1L3, RPL28, GNB4,
SORBS2, RPL23, ITGA2, DIRAS3, RPL35A, RPS15, IRF2BP2, SEC61G, EGFR, ZMYND8, CYTH3, ACTG1, DCLK2, CDK6, IL7R, PITPNC1, ITGA3, PARP14, RPS19, HSPB1, MAP4K4, AHNAK2, ANXA2, RPS8, PGK1
